Organism: Homo sapiens
Source: Harmonizome dataset LINCS L1000 CMAP Signatures of Differentially Expressed Genes for Small Molecules
Set type: small molecule perturbation
Association: gene-small molecule associations by differential expression of gene following small molecule perturbation
Measurement: gene expression by L1000 assay

Increased expression (101):
1060P11.3 ACP3 ADIRF ALDH1A3 ATF3 BMP2 BTG1 C6orf62 CAMK2N1 CAV1 CCL2 CCL20 CD55 CD9 CHAC1 CHI3L1 CLU CNPY3 COL6A1 CSGALNACT1 CSTA CTSB CXCL1 CXCL2 CXCL3
CXCL5 CXCL8 DDIT3 DST DUSP5 EMP1 ETS1 F3 FGG FOSL1 FOXG1 FOXO1 G0S2 GABARAPL1 GPC1 GPM6B GREM1 HBEGF HERPUD1 HMOX1 ICAM1 IL13RA2 IL1B IL1R1 IL1RN
IL7R ITGA6 KCNJ2 KLF5 KLK10 LAMA3 LAMB3 LAMC2 LIF LPAR1 MAP4K4 MCL1 MET MIR22HG MME MMP1 MMP10 MMP12 MMP3 MMP9 MYBPC1 NAMPT NEDD4L NFKBIA NKX3-1
PLAU PLAUR PMEPA1 PPBP PTGDS PTX3 RCAN1 RFNG RIN2 S100A12 S100A2 SAT1 SH3TC1 SMAD3 SNAI2 SOD2 STEAP1 TCIM TMBIM6 TNC TNFAIP3 TNFAIP6 TNFRSF11B UPP1 ZFP36
ZNF586

Decreased expression (50):
ANXA6, B3GNT1, BAMBI, BEX1, BST2, C7, CCL5, CCND1, CITED2, CXCL14, DAPK1, DLK1, DMD, DNAJC12, ELF5, ERBB2, FUCA1, GAD1, GPX3, HERC5, HIGD2A, HMGN5, HOXC6, IFIT1, MACF1,
MFAP4, MINDY1, NPY1R, PCLAF, PEG3, PPP1R3C, PRAME, PROM1, PYCR1, QPRT, RFC2, RGS1, RPIA, S100A7, SAXO6, SLC39A8, SLC46A3, SMPDL3A, SNX10, TCN1, TENT5A, TIMM17B, TMEM45A, TRIL, TYRP1

Gene list: BRD-A15079084_phorbol-12-myristate-13-acetate (PMA)_SW480_6.0_h_10.0_um
